Organism: Homo sapiens
Source: Harmonizome dataset Tahoe Therapeutics Tahoe 100M Perturbation Atlas
Set type: drug perturbation
Association: gene-drug perturbation associations by differential expression of gene following drug perturbation
Measurement: gene expression by RNA-seq

Increased expression (100):
AKAP12, COL6A3, KCNMA1, FRMD4A, HSP90B1, HDAC9, IGFN1, MYH9, TRIO, HMGA2, CANX, VIM, EEF2, EEF1A1, COL5A1, HSPA5, HNRNPA2B1, IQCJ-SCHIP1, CALR, CDH13, SPTBN1, AHNAK, ABL2, MACF1, ASPH,
APLP2, INTS6, PRELID2, HIVEP2, HSP90AB1, COL1A2, STC1, TPT1, PPP1R15A, OGA, MYOF, LAMC1, SEPTIN9, GRIN2A, SQSTM1, ENO1, ANXA2, ITGA3, SERPINE1, PPARD, CEP250, FNIP1, HUWE1, SMG1, ATXN1,
SMYD3, AFF3, NFAT5, JMJD1C, ZSWIM6, EFNA5, ASXL1, LOXL2, HERC4, GOLGB1, NAV2, IGFBP3, WWTR1, CTSB, UBASH3B, ITGA2, ZBTB38, NEDD4L, EIF4B, YWHAE, CTNNA1, EPB41L2, VMP1, SFRP1, APP,
FBXL7, TLN1, MAP1B, RALY, HSPA9, DCBLD2, GNB1, PGK1, DST, BPTF, HNRNPU, ETS1, SERINC1, CDK13, VCAN, MKI67, ERBIN, PHF3, LOX, GFPT2, ARHGAP22, IMMP2L, LRRFIP1, TMEM132D, STC2

Decreased expression (100):
- NAMPT (nicotinamide phosphoribosyltransferase)
- FTH1 (ferritin heavy chain 1)
- FNDC3B (fibronectin type III domain containing 3B)
- SPARC (secreted protein acidic and cysteine rich)
- FN1 (fibronectin 1)
- UGCG (UDP-glucose ceramide glucosyltransferase)
- BICC1 (BicC family RNA binding protein 1)
- TMSB10 (thymosin beta 10)
- HIF1A (hypoxia inducible factor 1 subunit alpha)
- PHLDB2 (pleckstrin homology like domain family B member 2)
- STAT1 (signal transducer and activator of transcription 1)
- PARP14 (poly(ADP-ribose) polymerase family member 14)
- MT2A (metallothionein 2A)
- CADM1 (cell adhesion molecule 1)
- NDRG1 (N-myc downstream regulated 1)
- IFI6 (interferon alpha inducible protein 6)
- ZFP36L1 (ZFP36 like 1 zinc finger CCCH-type)
- IFIT3 (interferon induced protein with tetratricopeptide repeats 3)
- HLA-B (major histocompatibility complex, class I, B)
- RIGI (RNA sensor RIG-I)
- PTBP3 (polypyrimidine tract binding protein 3)
- HMGA1 (high mobility group AT-hook 1)
- FBXO32 (F-box protein 32)
- MX1 (MX dynamin like GTPase 1)
- IFITM3 (interferon induced transmembrane protein 3)
- PNRC1 (proline rich nuclear receptor coactivator 1)
- EDIL3 (EGF like and discoidin domains 3)
- PLSCR1 (phospholipid scramblase 1)
- BASP1 (brain abundant membrane attached signal protein 1)
- UBE2E2 (ubiquitin conjugating enzyme E2 E2)
- RPL32 (ribosomal protein L32)
- ZNF292 (zinc finger protein 292)
- RPS19 (ribosomal protein S19)
- RPS24 (ribosomal protein S24)
- RPL35A (ribosomal protein L35a)
- IFITM1 (interferon induced transmembrane protein 1)
- TAPBP (TAP binding protein)
- RPS6 (ribosomal protein S6)
- IFI16 (interferon gamma inducible protein 16)
- PFN1 (profilin 1)
- GNAS (GNAS complex locus)
- POTEF (POTE ankyrin domain family member F)
- ASTN2 (astrotactin 2)
- LOC112694756 (uncharaterized LOC112694756)
- RBMS3 (RNA binding motif single stranded interacting protein 3)
- MAP3K2 (mitogen-activated protein kinase kinase kinase 2)
- EXT1 (exostosin glycosyltransferase 1)
- EIF2AK2 (eukaryotic translation initiation factor 2 alpha kinase 2)
- POLR2A (RNA polymerase II subunit A)
- RPL23 (ribosomal protein L23)
- CCNL1 (cyclin L1)
- RNF213 (ring finger protein 213)
- MT1X (metallothionein 1X)
- PMP22 (peripheral myelin protein 22)
- RAI1 (retinoic acid induced 1)
- ISG15 (ISG15 ubiquitin like modifier)
- PLPP6 (phospholipid phosphatase 6)
- SRGN (serglycin)
- ARF4 (ARF GTPase 4)
- MARCKS (myristoylated alanine rich protein kinase C substrate)
- TXNRD1 (thioredoxin reductase 1)
- LGALS3BP (galectin 3 binding protein)
- CASK (calcium/calmodulin dependent serine protein kinase)
- CITED2 (Cbp/p300 interacting transactivator with ED-rich tail 2)
- RPL19 (ribosomal protein L19)
- OSMR (oncostatin M receptor)
- PLIN2 (perilipin 2)
- DENND5B (DENN domain containing 5B)
- RNF24 (ring finger protein 24)
- CTSD (cathepsin D)
- RPLP1 (ribosomal protein lateral stalk subunit P1)
- DDX60L (DExD/H-box 60 like)
- RPLP2 (ribosomal protein lateral stalk subunit P2)
- CBX3 (chromobox 3)
- CALD1 (caldesmon 1)
- NPEPPS (aminopeptidase puromycin sensitive)
- RB1CC1 (RB1 inducible coiled-coil 1)
- ACSL4 (acyl-CoA synthetase long chain family member 4)
- FAM162A (family with sequence similarity 162 member A)
- RPL36 (ribosomal protein L36)
- RPL18 (ribosomal protein L18)
- NRP1 (neuropilin 1)
- MX2 (MX dynamin like GTPase 2)
- PAPPA (pappalysin 1)
- S100A9 (S100 calcium binding protein A9)
- RPS21 (ribosomal protein S21)
- SYAP1 (synapse associated protein 1)
- C3 (complement C3)
- UBA6 (ubiquitin like modifier activating enzyme 6)
- LUC7L3 (LUC7 like 3 pre-mRNA splicing factor)
- DEK (DEK proto-oncogene)
- SOX5 (SRY-box transcription factor 5)
- SEPTIN7 (septin 7)
- RTN4 (reticulon 4)
- PHIP (PHIP subunit of CUL4-Ring ligase complex)
- GOLGA4 (golgin A4)
- RPS4X (ribosomal protein S4 X-linked)
- EPSTI1 (epithelial stromal interaction 1)
- SCD (stearoyl-CoA desaturase)
- IL6 (interleukin 6)

Gene set: ML264_SNU-423
ML264 perturbation in SNU-423 cell line (Tahoe Therapeutics)
